Organism: Mus musculus
Source: KEA3, kinase perturbations GEO library
Content: genes that change after a single kinase is perturbed (GEO study)

Genes (348):
C030026M15Rik Rprd1a B230219D22Rik Arl15 Cd99 Ap1s3 Catspere2 Kit Slc5a1 Trim13 Gorasp2 Rcan2 H3c14 Kctd8 Sdr42e1 Fam107b Dnajc24 AU023617 Acbd3 5730433K22Rik Gpd1l Diras2 C130081A10Rik Cdh18 Atl2
Khdrbs2 Glrx Cggbp1 P2ry12 Fstl5 Rnf14 Sirpa Tll1 Ankrd45 Caprin1 Psmd10 Dyrk3 Dlg2 Ccl27b Ift22 Khdrbs3 AA409368 Kcnab1 Exoc6b Mettl4 Muc15 Mxi1 Leprotl1 Snx12 Snx13
Gpr22 Pygo1 Ano3 P2ry1 Ncoa4-ps Rp2 Plppr5 Mab21l1 Gm6277 Crbn Brox Prorp Rps6ka5 Rab18 2900011G08Rik Syt1 Pink1 Nkrf Scrn1 Gtf2f2 Scd2 Tgoln1 Timm29 Nrip2 Lonrf2
Cacng3 Ikbkg Dennd5b Dr1 Spc24 1700066M21Rik Tspan6 Tmem106b Gmfb Nup35 Grm8 Adcyap1r1 5430411C19Rik 2900057H02Rik Stxbp1 Cep83os Lekr1 Dyrk1a Tmem33 Gm7854 Lypd6b Abca1 Lipt2 GM20245 Rab31
Lrrc59 Tmem9 Cmpk2 Immt Nhlh2 Sec24b Lin7c Rmnd5a Bzw1 Sema4d Scamp1 Smc2os Tmem38a Tm9sf3 Xk Rarb BB116930 Stambp Sycp1 LOC100039111 Fxyd6 Ankrd6 Ntaq1 Clta Kif3b
Mob2 Mgat3 Mgl2 Mapk9 Vps51 H2bc6 Hccs Adarb2 5730409L17Rik Mmp16 2410022M11Rik Mgmt Ccl27al Olfml1 Lrfn5 G6pdx Cpeb4 Slc17a6 Grid2 Cabp7 Slc18a2 Ranbp6 Tspan11 Kcnk10 Vcpkmt
Atp6v0a1 Spin2c Rnf141 Zkscan4 Rin2 Fv1 H3c2 Elmo1 Qpct Cyria B330016D10Rik Trim44 Prox1 3300002I08Rik Fgf13 Med27 Gucy1a1 Glt28d2 Gpalpp1 Arl8b Kpna1 Jam2 Nsmce3 Slc12a5 Phgdh
Arl5a Clpb Lmcd1 Mkrn3 Zfp354c Zfp60 Srsf10 Gabrg1 Grin2a 2610005L07Rik Klhdc10 Fzr1 H2ac23 Ppp2r2b Mlst8 Pcsk1 Setmar LOC100045796 Sf3a3 Akt3 Kcnip4 Ppp4r4 Azin1 Steep1 Nipal3
Rnf38 St3gal2 Tdrkh Gpatch11 Wdr47 Lap3 Erc1 Sephs1 Aqp4 Tgoln2 Scrt1 Tubb2a-ps2 Det1 Il34 Rab37 Dnm1l 2210408I21Rik Zfp930 5330421C15Rik Arsj Stag2 Slc67a2 Swsap1 Rnf217 Faf1
Crkl Neto2 Zfp9 Arhgdib Far2 Tollip Rasgrp1 Dusp4 Tnfrsf21 Ttbk2 Drc5 Isca1 Zic4 Gabpb1 Sprn Cradd Opn3 Clec10a Cldn10 9330118A15Rik Pierce2 Fbxl21 Cidea Gm2223 Fundc1
AI836737 Nog Kif5a Hapstr2 Cntn4 Arc Yars2 Pgbd1 Ccng2 9230114K14Rik Lratd1 Zfp37 Atp23 Kitl Hpgd Bag4 Pwp1 Ctxnd1 Kpnb1 Bcl2l1 Dhrsx Kdm5d Syngr1 Mmp24 Slc9a6
A730034C02 2900097C17RIK Prr16 Vps26b Kcnip3 Alg10 Orai3 Arf2 A230072C01Rik P4ha1 Pafah1b2 Otub2 Wee1 Bsn Ubr7 Cacnb2 Sfrp2 6430411K18Rik Ninj2 Abhd17c C1ql3 Kcnu1 AU015603 1700071A11Rik 3830408C21Rik
Pcdhb8 Mid2 Kpna3 Extl3 Crnkl1 Chst7 C76876 Wdsub1 Zc3h12c Twsg1 Spg21 Opa1 Brinp2 Top2b Cfap97 Arl2bp Nus1 Kcng4 Kcna6 Mtmr2 Cnr1 Vps35 Chst10 Fzd1 Fem1b
Parva Zik1 Gpbp1 Spart Ednrb Hs3st1 Mettl5 Cyb5b Prkacb Wdr1 Smad3 Gabrb3 Sar1a Dusp14 Doc2b Fxyd7 Paqr8 Fgf7 Gm6756 Zfp146 Slc23a2 Psmd8 Epm2aip1

Set: PINK1 KO MOUSE GSE60413 SAMPLE 2274
